Organism: Homo sapiens
Source: Harmonizome dataset LINCS L1000 CMAP CRISPR Knockout Consensus Signatures
Set type: gene perturbation
Association: gene-gene associations by differential expression of gene A following perturbation of gene B
Measurement: gene expression by L1000 assay

Increased expression (249):
MAP7, ALDH1A1, CASP10, LCN2, F2RL1, GAPDH, S100A8, SLPI, ANXA1, PERP, S100P, BMP4, SPRR3, MAL, NPEPL1, CXADR, HBB, ABLIM1, S100A7, KYNU, ZDHHC11, KRT6A, SAT1, KLK10, SHTN1,
CLEC2B, HSPA6, UPK1B, KLK6, SMC1A, AKR1C3, ALDH3A1, NEBL, S100A9, PDLIM3, DHRS9, CTSS, EIF2S3, TM4SF1, MTUS1, RGS5, CES1, CD14, SORBS1, TRIM16, EFNA1, TRAM1, EPCAM, CSGALNACT1, TPD52L1,
NRN1, DKK1, AKR1B10, FHL1, RRS1, CARHSP1, HACD1, TPPP3, HSPB8, GLUL, SPRR1B, IL6ST, FRMD4B, LMCD1, COL15A1, CRIP1, SERPINB1, MAGEA3, CSTA, LRRN3, TPM4, PLA2G2A, COL4A5, DDX21, VLDLR,
HSBP1, FOXC1, PALMD, SVIL, CD34, SLC27A2, TGFBR2, KRT13, GNAS, CXCL8, TNFAIP3, CFH, SEMA3B, ESRP1, ITGA6, RALB, PAX6, SPRR1A, IFRD2, MGST2, ELL2, DES, AGPS, XIC, SLC1A3,
C3, MYRF, CLDN1, CAVIN2, MRPL18, PLIN3, BMP6, OAS3, GASK1B, CERS2, MYO5C, ERAP2, GSN, IFI27, ACYP2, SLC31A2, MPO, PDZRN3, PI3, IGLL1, SLC38A2, STEAP1, SPRR2B, TMEM47, GIMAP4,
DAZAP2, TACSTD2, ETS2, CLDND1, ATP5F1C, OXA1L, SERPINB3, PRKCH, SGK1, SSBP2, FABP4, IQCK, NPM1, ANXA3, MACROH2A1, PPL, HSPD1, TCP1, SNHG32, PRNP, TFF1, FAM171A1, RMND1, RPL14, NSA2,
GCH1, CDKN1A, ACKR3, RGCC, CDCA4, GUCY2C, DNAJC1, TCIM, VCAN, GRIA2, HSP90AA1, RARRES1, GRB14, NR1D2, S100A14, MYH10, STOM, DRC9, YPEL5, MED6, RBMS1, MUC5AC, PPP3CA, CD99, ATP6V1D,
SF3B1, REEP5, B3GNT2, ACTG2, CFAP298, FZD6, CLCA2, ISG20, TMOD3, DOCK9, S100A12, MAGEA12, XRCC5, IGBP1, CPE, PRR4, RELN, HLA-E, KRT23, CST1, PRKACB, NFYA, LYZ, KRT6B, DHTKD1,
LDB3, CALCRL, CASP2, SOX17, VSNL1, DNAJB1, MYOF, HHEX, LUM, ARHGEF3, HACD3, ZNF207, ZNF165, KIF5C, BAZ2B, TSPAN1, PTBP3, CBFB, NUDT9, COMMD10, CASP4, SERPINB6, FCN1, ADM, TRH,
OPHN1, SERINC3, PNRC1, KRT18, NRCAM, KLK8, STAT3, SLC1A1, YIPF5, ATF3, FGF13, GPR37, KLF5, F2R, SEPTIN4, RRAGD, MARCHF5, ANG, TMBIM1, SCEL, ANKRD6, MGP, TGM2, C21orf91

Decreased expression (250):
EIF1AY, KDM5D, RPS4Y1, TMEM158, DDX3Y, JCHAIN, NETO2, TRIB2, CHI3L1, GSPT2, CYP1B1, LSM5, SERPINF1, TXLNA, AKR7A2, CD81, VAMP1, THY1, MYBL1, COL6A2, CA12, CXCL13, SLC3A1, NFATC3, CXCL14,
LPCAT1, MMP9, ADAM9, SPON2, PTN, HOXC10, SPRED2, DEGS1, SIRT3, VCAM1, BCAT2, FGFR1, NOTCH1, FAM3C, DUSP5, COPS7A, CDC20, OLFM1, POU2AF1, CHST2, VTCN1, DNAJA3, ELAPOR1, OLFM4, GATAD2A,
USP9Y, JAG1, C4BPA, CIT, SELENBP1, FIS1, PENK, ZBTB20, NME3, LRRC40, PRR5, LY6E, TIMM17B, MMP1, AKR7A3, CRABP1, SCGB2A2, STEAP3, COL4A3, SFTPB, SRD5A1, FBLN1, ALDH4A1, PLXNA1, WDR13,
ARMCX2, KIAA0930, PEG10, SCGB1D2, PID1, HAUS3, MAGED1, MB, SLC7A8, KLF10, ALB, AGRN, NAV2, TBL1X, SEMA4C, ZFP36L1, TSPYL5, SLC6A8, DBF4, NEO1, NVL, PDLIM4, SMYD3, APOBEC3B, ZNF586,
SCAF4, TNC, FEN1, RXRA, RECQL, ZBTB10, RBBP8, SDC4, SDC1, GABBR1, VEGFA, MXRA7, GLS, ASNS, SFRP4, CRYBG1, FOXM1, PDE4A, CD320, LCP1, IGFBP4, FAM110B, TIMM22, FKBP1B, PDGFC,
MCM5, NAA40, CNN3, SLC37A4, NES, PRPS2, NPTN, ZCCHC24, FTH1, TENT4A, SDC3, GGCT, LBH, IFNAR1, CDH3, LRRC15, GSAP, CDC7, PLEKHM1, UGDH, CTSK, CMAHP, PPDPF, THAP12, ANXA6,
CD9, NUDT11, GTSE1, GEM, ALAS2, SIDT2, NOTCH2NLA, SLC75A1, NPTX2, NANOG, DNMT3A, SHMT2, PDLIM7, SLIT2, PACSIN2, PARM1, GPR137B, FKBP9, TAX1BP3, RUBCNL, NCOR2, ANPEP, TTTY15, COL6A1, SPINK1,
SEMA5A, LMNA, XYLT1, MICAL2, COL6A3, PLEKHF2, PTP4A2, PMM1, SMURF2, TPST2, HNMT, RRAGA, DGKZ, IL7R, WEE1, EML3, RNF19B, ARPC1B, DENND2B, DNAJB14, RBM38, NCDN, DKFZP586I1420, SCN3A, PPIP5K2,
CCL5, MICALL2, AHCYL2, PHTF2, AMIGO2, PRKAR2B, EPHX2, IL7, BRINP1, TNFSF13B, TRIO, SMTN, FASN, GRAMD4, NOTCH2, RAP2A, CDC42EP3, MS4A1, PAK1, NOTCH3, TBC1D9, PLD3, CD40, SPIB, SH3BGRL3,
TAGLN, SH2B3, ABCC4, KAT2B, ISLR, DPYSL2, IRX5, DUSP2, ACADVL, SIKE1, ARHGEF10, EXT1, GGT1, BASP1, EGR3, EHBP1L1, NXF3, GBA1LP, BHMT2, PAPSS2, MPHOSPH9, CCNF, CDH11, TK1, CTBP1

Set: KIF21B
kinesin family member 21B. This gene encodes a member of the kinesin superfamily. Kinesins are ATP-dependent microtubule-based motor proteins that are involved in the intracellular transport of membranous organelles. Single nucleotide polymorphisms in this gene are associated with inflammatory bowel disease and multiple sclerosis. Alternatively spliced transcript variants encoding multiple isoforms have been observed for this gene. [provided by RefSeq, Nov 2011] (NCBI Entrez Gene Database, 23046)
Link: https://ncbi.nlm.nih.gov/gene/23046
